Screen: Cancer cell response to natural killer cells in SW620, NK (activated natural killer) cells
Species: Homo sapiens
Database: BioGRID ORCS
Description: Genes with p<= 0.05, enriched (or depleted) sgRNA >=2, and rank of enrichment or depletion <=2,000 are considered significantly enriched|Genes with a significant positive MAGeCK score are enriched, suggesting KO of the hit gene confers resistance to NK cells, genes with a significant negative score are depleted, suggesting KO of the hit gene results in increased sensitivity to NK cells|The authors used an E:T ratio selected to kill ~50% of the tumor cells for each cell line
Cells: SW620 (Colonic Adenocarcinoma Cell Line)
Setup: NK cell exposure, 72 Hours, NK (activated natural killer) cells
Phenotype: cell proliferation
Library: Brunello (human) (CRISPRn, knockout, Cas9)
Format: Pool, positive and negative selection
Genes scored: 20114
Analysis: MaGeCK
Study: Sheffer M (2021), PMID 34253920

Hits (1638):
RBBP4, ARID1A, NCR3LG1, GARIN1B, LCE6A, H4C13, SOWAHB, TIMM10B, TBX19, 285464, MGMT, UBE2L6, OR1S1, QSER1, ABTB2, EPB41L5, LMO2, TRNP1, C11orf40, SEMG1, PLN, CSMD3, PXDC1, PTCD2, FAM167A,
MYL1, OPN1SW, KCNG4, TNFRSF10B, PEDS1-UBE2V1, OR13C3, SPINK1, UEVLD, KBTBD3, ADH6, IFNE, CDC50A, ADRA2B, BCL7A, PPP2R3B, EGFL8, PTGFR, ZNF268, LVRN, COP1, NEK3, TRPC3, C1QL3, HNF1A, FAM47E-STBD1,
SULT1B1, PTH, TCP11L2, ELMOD2, RS1, RAX, ZDHHC11, SPATA7, GATA3, CPA4, ATP8B1-AS1, SLC2A1, GRAMD1B, THAP3, PRR18, BMP3, MAP4K2, E2F8, UACA, IGDCC3, ABCC8, THY1, LOC100533997, DUSP9, RSRP1,
SERGEF, KMT2C, SCRN3, OLA1, CAPN6, SIPA1L2, PRKAA2, LDHC, LINC02876, TM4SF1, 401052, ARHGAP20, AIDA, CNIH2, RAPGEF1, KRTAP5-9, EGFL7, FKBP11, ACTN4, GBP3, GCDH, GPR183, CNTN3, H4C9, TSPAN32,
VIPAS39, SGK3, JOSD2, C9orf163, CPSF4L, JKAMP, LCP2, APOC4, PMS2, A3GALT2, DBNDD1, DGKZ, CYP4X1, PCBD1, PIAS4, EGFR, SIAH3, OLR1, ZCCHC7, CNIH4, PFKL, SLC25A53, CST8, TGFBI, EPN2,
TBC1D1, ESRP1, SPCS3, CEP170, NUDT7, SLC23A3, TICAM1, FOXA2, ZNF521, NAPSA, ITLN2, HCCS, RIOX1, CT55, UNC93A, PHF24, DRAM2, LRRC72, IRF3, TM9SF1, MINPP1, APEX2, ZC3H14, RRH, OR2T6,
S100G, ARHGAP24, MDFIC, ALKAL2, IL1RAPL2, PIAS2, CCDC158, ITPA, SNTB1, TLL1, ELOVL7, WBP1, GULP1, OR8H1, CDX2, MCFD2, DNASE2B, LINC02881, FBLN1, SERPINB12, MTFR1L, CTBP2, SOX10, PGCKA1, DNAJB7,
SLC7A13, ASB5, REG3G, SMCR8, TFAP4, GALNT4, RHEBL1, SAA4, MAS1, CASKIN1, NT5M, TCTN2, DDX60, BAIAP2L1, SLC43A3, GTSF1, ZMAT2, OR2AP1, PTPN9, KIF26A, GNA11, FAM170A, IRF7, SNX13, C2CD4B,
LYPD1, OR2G6, ADCK2, ELOA, OR5AK2, OR51T1, FNDC4, SP2, FLT3LG, CYP7B1, KLHL35, CLIP1, DEFA6, TRAM1, KLHL31, AEN, MFAP3, MRPL9, ECHDC3, RET, ZNF302, ARHGDIB, HMCN2, NIPSNAP1, C2CD4A,
WNT9A, DECR2, MSI2, RPS6KA3, GPM6A, FBXO27, CKMT1B, ZSWIM2, TMEM150C, CEP104, IL11, DDR2, TRIL, JAML, PSG2, ZNF850, LRRN1, GFUS, CCDC160, REG3A, KLHL22, ATP6AP1L, FLNC, TJP3, OR2J3,
PGM2L1, HNMT, ZSWIM9, MEST, IL7R, OR4B1, MMP1, CDH9, OR6K6, DCP1B, CA5B, MAGEB17, SLC16A7, ITGB3BP, FBXO38, DLL4, TAAR9, RIGI, C1GALT1, GABRB1, ZNF814, UTY, C4BPA, OR2T11, UGT1A4,
NFE2, ZBED5, CDKN2A, MAB21L1, DEFB113, GPX3, DSC3, ZNF584, ETFBKMT, LRRTM4, PML, PPFIBP2, PCDHA12, SPPL3, WNT8B, DEFB124, FASTKD4, PIK3C2A, HMBOX1, CENPQ, GPSM3, EDNRA, APOBEC3F, MUC17, GYG1,
MIDN, PPP2CB, PF4, CHRM2, AOPEP, ZSCAN25, CD177, FZD8, AUH, SPRED3, FAM151A, HMX2, C19orf81, KLK4, ANXA10, VWC2L, OR14I1, SHC2, SPATA45, KCNC2, SPECC1, SLURP1, ALPK1, S100P, PLAAT4,
KCNH3, CLDN17, NXPE1, TNFRSF11B, METTL21C, NFKBID, SLITRK6, BOLA2B, ERRFI1, RALGAPA1, CIMAP1A, MRGPRG, PCP4, PCDHGB6, SLC16A13, TMUB2, EDDM3B, NLRC3, IL17B, LINC02751, GLI4, ACP7, NDP, ARMCX3, OR8B8,
MRPL47, STYXL1, NELL1, CA2, TM4SF19, FAM163B, ACBD7, ZSCAN31, ARF3, ALKBH8, ANKRD61, HDAC4, C2, OPN1LW, YDJC, TMEM222, ZNF599, SULT2B1, FNDC1, SCARA3, NDRG4, APOBEC3C, APOB, ADGRB1, MAP3K1,
BST1, STX11, TCEA2, TLK1, PRR23B, DCD, OR5M3, PRKCQ, LOXL4, HNF4A, INKA2, MYOCD, LAMP1, MAST2, DLAT, NFKBIA, UQCRH, RBMXL2, ZNF263, FPR3, RAMP2, DCC, WFDC10B, OCSTAMP, BTN3A1,
CRIP1, GFRA3, THRSP, USP43, SPRR2G, CMYA5, PLPP3, DAAM1, GALNT5, KDM6A, CC2D2A, CREBRF, MLXIPL, PUS1, NASP, PTPRE, BAG3, SKAP1, PEX26, PRB3, CORO1C, GML, OR52E2, HS1BP3, ZFPM2,
BCAN, GSPT2, HPS6, MRGPRX4, USP17L19, PI15, SLC39A11, HOXA6, IGF2BP3, CD59, PDE6H, TNPO2, MMAB, MTX2, COL1A2, ZNF329, CTNND1, TMEM97, OR4C3, OAZ2, CSAD, DOK5, PGAM5, DEPDC4, TRIP10,
C9orf85, CFAP65, LRRC8A, FSHB, NMRK1, MS4A2, RELN, ARL14EP, KCNA4, CCL14, PCOLCE, PCDHGA1, ZNF17, GRB7, GLRA2, ZNF726, IQCF2, CFI, CAPN7, ZNF107, RASIP1, R3HCC1L, IMPA1, APOL1, KRTAP12-2,
MYL3, ESPNL, FBXO24, OAS2, GRM5, SLC14A1, PRICKLE3, VAV2, BRPF3, NCOA4, DACH2, ARHGAP29, UBASH3A, DCAF8L2, RORB, PEX2, ISM1, SH3GLB1, UBQLNL, COX6B2, SCGB1A1, KLHL23, LAIR2, SS18, LIMK2,
CPVL, C11orf24, ARID1B, EPYC, EIF2AK3, PIDD1, SFI1, TFAP2B, TSPOAP1, GALNTL5, CTNNA2, ZNF394, IER2, BCL2A1, MOK, HSFX1, TNFSF13B, DCUN1D5, ANO9, DTX3L, CXorf51A, CTSC, CFAP97, SMCHD1, OR7G3,
ACSF3, TMEM106A, ARFGAP3, MRTFB, OR10K1, PIGZ, STX19, OR6C65, HACD1, ATP13A2, FUT2, NEUROD6, GLYATL3, LRRC1, GGN, AVPR1A, TRIM6-TRIM34, KCNK17, RABEP1, VPS54, AGAP3, HBE1, DPP6, DEPDC1, TMEM105,
CA13, NDUFV1, SCAMP4, NPY4R2, OR52J3, SNRPN, COL5A1, CITED2, RTL6, ELF1, KCTD17, OR2T3, FCGR3B, PKN3, STOML3, ALOX12, FAM53B, AZIN2, MGAM, ITGB8, STYK1, CT47A12, SPRED1, AP4E1, ZSCAN23,
VIL1, PIGL, GSKIP, EREG, BHLHA15, KLRC2, C5orf67, FKTN, SCN4A, PCTP, CMBL, FRK, PARVG, TEX13A, ACBD6, KCNJ18, EDN1, PCDHA6, CYP2A7, IFRD2, OR10J3, ZDHHC5, GNG13, NEXMIF, ANP32A,
COL28A1, TXNDC15, RPTN, LYSMD2, PDHA2, SBF1, CGB3, HYLS1, PHF11, NKX1-1, PLEKHO2, ZNF385B, MPPED2, TOB1, CCN1, PRR27, CST3, ANKRD26, LINS1, RGS14, ZKSCAN1, UBXN2A, CDC34, COLGALT2, H1-3,
ENPP3, ZNF529, FADS2, LPXN, SPATA31D4, CAVIN2, OR9G1, CST9, C22orf42, AIF1, PFDN4, OAF, CDC42EP4, OR5L2, TLE1, CYBRD1, VKORC1, CCR2, TNFRSF10A, BLOC1S6, PNMA1, TRIM4, ITGA9, RHOBTB3, ERAP1,
NEK9, CALHM5, LINC03034, PIK3C2B, RPS6KB2, DEFB131A, DOCK4, MTRF1, SIAH1, GSTA5, SASH3, MOB1A, C3, NTRK1, MARK1, PIWIL1, TWF2, MTUS1, DEFB112, GBE1, CXCR5, ARX, TMEM132D, GRHL1, DHRS4L1,
RIBC1, SPATA25, SIN3B, REG4, LILRB2, CPE, HECTD4, IL5RA, SPINK6, GLRA1, RPS6KA2, TMEM121B, PPARGC1B, CLEC12B, MAGEA8, RCBTB2, RUBCNL, PBX4, OR13C5, SH2D1B, CNTNAP5, PSD, HMGN4, VAV3, GNS,
CADM1, GAGE1, POM121L12, CDX4, ARID3B, PIM2, ZNF682, ALDH2, CARD11, SH3PXD2A, NUDT16L1, RDX, B3GNT4, CHIT1, LRRC70, VSX1, RNF220, ITPRID1, GSTA3, AGO4, ACOT6, OLIG3, IGFBP5, DNTTIP1, ODAM,
APLP1, FOXL2, HEPACAM, CLCN4, LARP4, ERMARD, CCN4, SUSD4, GZMH, TMEM183BP, KRTAP10-11, GPC4, OR6F1, SETMAR, COL15A1, ANKRD23, PLAC1, TECPR2, SPP1, PAGE4, CACNA1C, ZNF730, VCF2, ATG14, EVPLL,
REPS2, TMEM63C, FAM120A2P, HCAR2, SEC14L4, NEU3, NME1, ARMC3, MNDA, DEFB110, BANF2, HFE, LZTS1, ARHGAP4, SRY, PGM2, C1GALT1C1L, SLC37A4, ZNF518A, API5, HS3ST1, PRKCH, ZNF44, TPBG, USP17L5,
CERT1, CT47B1, COL9A3, KRTAP3-2, ANKRD30B, ZXDB, GALNT8, F11R, TMEM39A, LAYN, DIABLO, PDK3, SCP2D1, LINC02693, CCDC179, ZNF579, APBB1IP, LRRC27, NAALADL2, MID1IP1, KRTAP19-3, MZF1, ZIM2, SENP8, SCG2,
DIXDC1, STEAP3, ATP1B1, PDHB, KLHL18, PI4K2A, NUDT11, PRM3, SLC35H1, SESN2, RNF31, UGT3A2, SLC67A1-AS, OR13C2, KLF11, DECR1, FNBP1, SPINK13, TACC2, NRIP1, N4BP3, DCLRE1A, SLC17A4, FCRL3, RNF169,
KDM5B, SPPL2C, ABI3, CCL18, RUNX2, LYPD4, NUAK2, MYH9, ZBED3, KCNV2, ARFGEF3, APOL3, SYNJ2BP-COX16, MARCHF1, TACR2, CHDH, TFF2, OR10G4, OR2W3, SERPINB8, MBTD1, ARL13B, SRGAP2C, PPP3R1, LUZP6,
CGN, NXPH1, RNASE12, LINC01750, CALR, CRHR2, NPVF, FYTTD1, MSRB1, ERICH6, HERPUD2, CNTN5, CCDC83, INSYN1, MAGIX, ZDHHC9, TPGS1, PAX8, PNMA2, AVPR1B, GTF2IRD1, OR6A2, CYP26B1, PCDHGA5, H3-4,
ATF6B, DENND6B, APOL6, CCDC13, ADAMTSL5, PROSER1, PRSS54, ZNF630, MAMSTR, MCF2, KCTD21, PDCL, AMH, OLAH, CERCAM, SLC6A19, RRM2, ZNF34, ABCB10, CAV1, IFNA13, RXRA, OR6V1, KLHL2, RHOG,
AKR7A3, H2BC9, DDIT4, ZBTB33, FLG, TANC2, GRM7, SYPL1, RTCA, BCL7C, LRRC14B, NFKBIL1, MUC20, RAB41, NUDT8, COBL, AHR, SP8, ME3, CASTOR2, SRCIN1, SLC2A12, PGC, TAF3, RNF223,
PABIR2, VIPR2, C20orf173, ZNF331, PROM2, LAPTM5, TPSAB1, RSAD1, CHCT1, GLTPD2, ZMIZ2, FLNA, GET3, MINAR2, NRIP3, BTC, JAK1, ZSCAN12, C5orf46, CEACAM16, NRBF2, SQSTM1, MRPL21, TRIM38, SGO2,
HNRNPUL2, PPP4R4, PAPOLA, WNK2, GNG2, MYCN, ANTXR1, RBM19, GALE, HLA-A, SLC28A3, PFN2, CALU, LONRF2, LSP1, LACTB2, MOSMO, ZBTB2, SENP2, OGFOD2, RASD1, ZNF607, CNN2, CDO1, HDHD2,
OR52E6, SRPX2, UBAP2L, TACO1, PTPRQ, SPTA1, APOM, PIGB, TFPI2, AQP4, GATAD2A, GCLC, SPSB4, PSPN, CDC14A, DHCR24, FOXO6, OBSCN, NKX2-3, LZTR1, ACSL6, PRPSAP2, RLN2, INAFM2, LY6G6F,
ANKRD63, PET100, GPR32, HSPA4, ZNF419, YAF2, MEGF8, HINT3, C11orf21, EYA3, FAM24A, HLA-DPA1, MRTFA, MAP3K13, MECR, MAGEH1, MYO9A, LAMTOR2, IZUMO3, TKTL2, PCMT1, DIPK1B, LGALS16, PPP1R3B, CARMIL1,
PLP2, TGM2, NGEF, C8A, TGIF2LX, MAGEB6, TPBGL, GSTA2, H2AC16, BAZ1A, GCNT7, RANBP6, ZNF880, CXorf38, RAD52, VSIG10, CCL13, IGFL1, TRIM67-AS1, CCAR2, GSE1, ASAH1, PRSS57, BCL11B, BCAM,
MTMR10, ABO, SELENOK, ADRA2A, GJB4, TP63, RNASET2, BTN3A2, AREL1, ANKRD9, MYH2, SIAH2, BPIFA3, PAN3, OR13C8, SERPIND1, HBG2, TAS2R20, CFHR3, LRP6, FBXW11, PIGH, FAM234A, AHSA2P, BORCS8-MEF2B,
BDH1, OR13F1, SLC4A5, GPR160, ZNF20, CFAP69, ST3GAL5, KRTAP19-2, B2M, CKAP4, PCDHGA8, MMP7, GSTA4, CPA5, AP1M1, MFNG, FECH, STKLD1, RPS27L, SLC10A3, TBX21, ANXA6, MLYCD, GPR137C, ASB12,
DEFA4, CHMP1A, NOTCH1, WIPI2, BMP8B, SRXN1, CD34, RNF207, FREM1, STPG3, SNPH, CD79A, SPAST, FAHD1, SELENON, SULT4A1, ANKRD50, RAD51AP2, PLIN2, CASKIN2, STAG1, KRTAP10-1, CCDC78, TMEM168, MAP3K7,
TMEM67, RIC8A, APC2, ANKRD42, SEMA3E, EIPR1, SURF2, LRRN4CL, GYS1, EIF2A, SLX9, FADD, CD4, NHLRC1, CCL4, LIPG, CBFA2T2, CLEC4C, EGFL6, KCNG1, SLC38A5, PITX1-AS1, FTMT, TGIF2, CCNB3,
ANKRD37, EPG5, BOLL, HAO2, ZNF253, USP17L13, ARHGAP42, AGMAT, ARTN, MANSC1, E2F6, CEBPB, JAG1, NECTIN4, OR51D1, UCK1, LRRC2, SNX9, CYP21A2, PTPRB, VPS33A, TGFBR3L, SLC35F3, MDP1, VAMP3,
TMEM132E-DT, ZNF816-ZNF321P, RAG1, EMP3, DENND6A, ALDH8A1, RABEP2, LMF1, CSNK1A1L, SMAD4, KAAG1, HSF1, OR2C1, COL27A1, ADAT3, SRSF10, KCNK5, PNPLA6, DRC10, MRFAP1L1, PGR, MON2, CDK4, SLC25A1, TYK2,
TAF6L, CDK14, CYP27B1, MALT1, PRRT1, SH3BGRL2, CIZ1, DGCR6, KRTDAP, ZFAND3, LYRM7, QSOX1, ZNF432, AP3D1, RYR2, GALT, MYOF, KANK3, CCNP, MICAL3, NR4A3, LRPAP1, INA, BCL2L14, SF3B6,
FGF3, CTXN1, NDUFS4, BEST2, ANKRD20A3P, FOXK2, CLDN18, DAGLB, RAET1E, SLC12A1, PCYOX1, IFNGR2, GPRC5A, AR, TCHH, PYM1, RHOV, SENP3, GPX4, CNIH1, ALKBH7, HLA-C, EPO, MSMP, SPRR1B,
GLRX5, INPP5E, DEFB125, SAC3D1, CLYBL, IL1RAP, ALMS1, SLC22A23, MARCKS, ACD, PLXND1, BBS4, EXOC2, FEM1C, ENOX1, P4HB, CFAP74, RADX, OTOF, RGP1, MKRN3, MED14OS, TATDN1, TRIM29, POC1A,
NEDD9, RBM4, NDUFS2, A4GALT, TGS1, SLC15A3, PPCDC, NSG1, ZMYM6, NFYA, MTA2, PHIP, PPM1G, GBP1, FAM156B, TM9SF2, ACTR1B, TSPAN31, SLC7A7, PPP2R1A, ATP2B4, ATOSB, FABP3, CDC50B, CCM2L,
TMX1, TMPRSS15, SCAMP5, ANK2, ELL2, OPN4, MAT1A, NPTX2, ARHGEF4, SPIB, OTOGL, FAM107A, MBOAT2, MT1H, PLEKHA1, GTF2H3, KCNK1, TAB1, HSH2D, MPV17, ATP8B3, TBX2, QPCT, BCO2, TIE1,
TSC22D3, FRMPD2, KRTAP25-1, MS4A1, TNS2, SMARCA2, MAPK7, CATSPERG, PGAP6, C4B, STK32B, SBF2, MTRNR2L6, THOC5, ATG5, DEFB108B, PITPNC1, GABRA2, SPAG5, SETD5, OPA1, SERF2, TMEM108, BOLA2, PRLR,
SPATA24, CCL8, TIGD7, ZNF148, RBP5, CACNA2D2, ABCC5, TMEM25, TIAM2, SPATA31G1, TNIK, ERBB3, MOGAT3, PTPRS, CES1, KAZALD1, KRT26, S100A7P3, ATP2B1, FAM227A, COQ9, MAFB, GTF2E2, KRT33A, TRPV3,
UGP2, ZFPL1, PROCR, TSEN15, PTP4A3, CCL3, LRP3, COBLL1, CNR1, SQLE, ERLIN1, NFATC2IP, ZNF646, NPC1, HEPACAM2, RHBDF1, KRTAP19-6, XPNPEP3, TFEC, FMNL2, TK1, VRK3, SBSPON, UROC1, TADA1,
RYR1, PIGM, PPP1R15A, NFKBIB, ICOSLG, PRSS55, PTDSS2, PTPN23, SPACA1, REP15, TCTN1, PALM2AKAP2, SLC22A11, RAB2B, GOLGA4, PCDHB6, SLC10A2, SDC4, TLDC2, ADAD2, GPANK1, NT5E, KRT78, TRNAU1AP, ARHGDIG,
OAS1, AKAP1, DUSP11, SELENOW, ZBTB14, NUP210, MEDAG, KCNAB2, PPP1R1A, FAM199X, KRTAP10-6, PAQR3, USP46, ECM1, IFNAR2, SSTR1, PCDHB2, TMEM101, CCDC88A, EPM2AIP1, CDC20B, OR51E2, GRB2, MTFMT, WDFY4,
ORM1, SSTR4, COG1, AGPAT1, YWHAQ, PILRB, CCDC183, ITPRID2, OR10J1, GDAP1, TTYH3, XDH, EFEMP1, BTBD10, ATOH8, TMEM125, FOXRED2, WDR90, MYPN, XIAP, HDAC2, PNMA6A, STARD7, GABRE, SCYL3,
PPP1R26, TINAGL1, ZNF200, HLA-F, BCL10, CALM1, CFLAR, KIF17, SERPINB1, LNX2, NDFIP2, DOCK1, AIFM1, DCAF10, JAK2, FAM193A, FAM187B, SYNGR3, C2orf66, ANKRD1, ATRN, DEMA1, REM2, EGLN2, PNPLA7,
C1QTNF6, AFMID, DRC9, KIF13A, PPP1R12B, AP1B1, HS3ST4, THOP1, MTMR6, ERCC1, USP47, GAL3ST1, ZC3H15, CMKLR1, AKR1C1, NEURL1, B4GALT5, GADD45G, PRRC2A, PAPLN, IKBKG, SLC15A1, GALNT9, CFAP161, TRIM42,
TRAF3IP3, SPATA17, RELB, PNRC1, WSB1, HOOK1, GREM2, C19orf25, FRMD3, UQCC6, SLC24A3, RAB7A, CLCN5, OR4F4, ARL4C, C1GALT1C1, PCDHAC2, SERAC1, VPS9D1, KRT38, PHKA1, MIA, VEPH1, CIDEA, KRTAP10-10,
S100A1, ABCA8, TMEM9, SUPT20HL1, ZNF654, NDEL1, ARL8B, CELF4, PRR15L, RBMY1E, COL8A2, MAP7, HSD17B3, EFCAB3, ITGA2, SIRAL1, ODF2, CHID1, TMEM160, PPP1R9B, PDE4A, PDZD7, GABRB2, TRPT1, H4C12,
ZNF114, CHRNB1, OR5M8, CD27, SYT13, TPMT, CFAP221, RNF167, AWAT2, CYLC1, TLR7, GPATCH2L, FAM89B, OR5AN1, TAPBP, MPPE1, NHSL3, TRAF7, ADGRF3, CEP57L1, TMSB15B, DPPA2, PRSS42P, CASP7, LRRC58,
ZSWIM3, FGD1, GMEB1, ITGB1BP2, SEC22A, PRPS2, DEFB114, OAT, NMI, RNF6, GP9, PRSS21, CSNK1G2, MCHR1, KIFC2, RREB1, ADGRG3, NR2E1, ARHGEF28, MAGEL2, C8orf58, ZMYND10, PCGF1, PIWIL3, TAS1R2,
TMSB15A, RGS9BP, PACS2, ELFN2, IFNGR1, PHACTR2, CHRD, SCUBE1, R3HDM1, TAP1, TAP2, HLA-E, STAT1
